# CPC014 SKB 24H-v4877-10.0

Organism: Homo sapiens
Source: Enrichr library LINCS L1000 Chem Pert
Set type: genes differentially expressed after treatment with a drug or compound
Resource: https://clue.io/

Up-regulated or higher (184):
ACTL8, ADAMTS1, ADAMTS7, AICDA, AIF1, AMDHD2, ANGPTL2, ANKMY2, ANKRD10, ANKRD17, AOC1, AOC4P, APOOL, AQP1, ARFRP1, ARG2, ARHGAP28, ARHGAP35, ARID5B, ARRB2, ASMTL-AS1, ATAD3A, ATG10, ATP10D, ATP11A,
ATP2B3, ATP5F1D, ATP6V0E2, AURKA, B3GALNT1, BAG4, BAIAP2, BAIAP2L2, BAP1, BCLAF1, BEX4, BID, BTN2A2, C6orf62, CALU, CARMIL1, CASP10, CASP6, CASQ1, CAV1, CCDC59, CCL22, CCL25, CCNF, CD4,
CD44, CD59, CD6, CD8B, CDADC1, CDK4, CENPF, CENPM, CERS4, CLN8, CNTNAP2, COL2A1, CPEB3, CPT1A, CRHR2, CSF3R, CSNK1G1, CSTF2T, CXCR3, CYLD, CYP4A11, DCAF11, DCT, DDAH2, DDX60,
DGCR8, DHRS7, DNAAF2, DPYSL3, DSTN, DTNB, DYSF, EED, EEF1E1, EGF, EGFR, EI24, ELAVL1, ELF5, EN1, EPB41L2, EPHA3, ERBB3, EZH2, FAM53C, FGA, FN1, FUT6, FUT9, G3BP1,
GABRB2, GALNS, GAR1, GATA4, GGT1, GIN1, GNLY, GPR107, GPR22, GRM8, GUCY1B1, GUCY1B2, GUF1, H2BC4, HAB1, HCFC2, HEMK1, HFE, HIC2, HLA-DOB, HLA-DRA, HNF4G, HS2ST1, HTATSF1, HTR3B,
ICAM1, IFNA2, ITGB5, ITGB6, JPT2, KCTD5, KDM5B, KIAA0753, KIF20A, KLHL21, KRT84, LOXL3, LRPAP1, MFF, MPC2, MRPL24, NABP1, NALF2, NOL7, NPAS1, NR1H2, OGFRL1, P4HTM, PCK2, PCM1,
PLCB3, PNP, PODNL1, PPP6C, PRKAR1B, PRKCI, PROS1, PSIP1, PTK2B, PWP1, RAB3GAP2, RAD50, RARB, REG1CP, REX1BD, SFN, SH3BP5, SLC35A1, SMARCC1, SMYD3, SPR, SYK, TAF1A, TAF7L, TMCO1,
TMEM97, TWF2, UBQLN2, UGCG, UTP14A, VAPB, VAT1, VGLL4, ZNF91

Down-regulated or lower (131):
ADAMTS13 ADH5 ADK ADO ADORA3 AJAP1 AKAP8L ALOX5 AMZ2 APOC4 APOE APOL5 ARHGAP25 ARHGAP33 ASB4 ATP6V0A1 ATP8B2 ATRX BARX2 BCKDHB BCL6 BPIFA1 BZW1 C2orf68 C5
CACNB1 CACYBP CALR CARD10 CARHSP1 CDC16 CDHR1 CDK10 CDKL3 CENPC CEP68 CFAP410 CHN2 CHST5 CLTCL1 COCH COL11A1 COL16A1 COPS2 COX7C CPA2 CPSF7 CR2 CRELD1 CRY2
CRYBB1 CRYGC CYP3A4 DBR1 DBT DIO3 DNPH1 DPF2 DPY19L2P2 DRD3 DRP2 EML3 EPAS1 EPS15 ERAL1 ERLIN1 EZR FAXDC2 GABRR2 GAPDH GJA8 GNG5 GPR85 GPRASP1 GRM4
GSDME GTF3A H2BC8 HBB IARS2 IGFALS IQGAP1 KANSL1L KDM4A KIT KNOP1 LDAH LGR4 LINC01565 LSM5 MACF1 MAPKAPK5-AS1 MNAT1 MTF2 NCKAP1 NFIL3 NKAPD1 NOP14-AS1 NRXN2 NUP133
NUP98 OLFML2B OSER1 PACSIN3 PATJ PDE4DIP PDLIM1 PLEKHH3 POP4 RADX RBM15B RBM48 RENBP RITA1 RRP8 SDHAF3 SNCA SSBP2 STAT3 STIMATE STX4 TACR2 TAPBPL TCAF1 TMEM132A
TMEM161A TP53AIP1 TRIM2 VCAN WSB1 ZNF646
